Organism: Homo sapiens
Source: Enrichr library LINCS L1000 Chem Pert Consensus Sigs
Set type: genes differentially expressed after treatment with a drug or compound
Resource: https://maayanlab.cloud/sigcom-lincs/#/Download

Up-regulated or higher (248):
ATAD2, NUP85, LUM, DNAJA3, DDIT3, RPS27L, THBS2, PHGDH, CXCL3, ASCL1, PHF10, FADS2, MX1, CHAC1, COLEC11, ADRA2A, ADGRG6, HIRA, ACAT2, LGALS4, NID1, GREB1, SERPINB2, LY6E, MYBL1,
TMED5, DTX4, TAGLN, GREM1, IFIT1, MAGED1, PDIA3, PEG3, INHBE, GAS1, LSM5, SPON2, TMEM63A, IPO13, FANCI, FBLN2, HERPUD1, DLK1, LGALS3BP, CXCL6, MXRA5, RNF6, SCUBE2, MX2, PDZRN3,
ALOX15B, ELF1, ALOX5, SLC39A14, CTSK, TNNI2, DDX3X, GOLGA8A, CYP17A1, TRIM8, FARP1, COL10A1, SFRP4, DCN, ACTA2, SLC30A1, PLOD2, TAP1, IFI44, HMGCS1, IRF7, TFDP1, SERPINA5, DHCR7, BST2,
SERPINA1, ISG20, IL1R1, RAMP1, TNFRSF10B, HOXB6, SCG5, PLAAT3, SLC47A1, MGP, HOXC6, G0S2, CASP2, COL16A1, CFI, SLC20A1, TNFRSF25, KLK10, PLS1, SCGB1D2, SCD, CXCL5, IFI6, PLXNC1, CDH11,
NKX2-2, WT1, CFB, NXF1, GGCT, TRPS1, DBI, GALNT3, DHRS2, MMP11, BGN, IGFBP5, NR2F6, MCUB, FDX1, PHTF2, SLC43A3, TM4SF4, RSAD2, HTRA1, ABAT, CEBPB, TSPAN8, CASP10, DHCR24,
NEMP1, HSPA8, MATN2, TESC, COL5A2, VTCN1, OAS3, SCRIB, COL9A3, SNAI2, GATA6, ASPN, PDCD4, SLC24A3, BAD, ZFPM2, FDFT1, MINK1, EIF2S3, OLFML3, CXCL8, IFIT3, PBX3, AEBP1, NOTCH2NLA,
LAMP5, ZC3HAV1, FAM111A, COL11A1, MAMLD1, STIP1, COL3A1, GPRASP1, HSPH1, PDGFRA, LAMB1, CXCL1, JCHAIN, IGFBP2, ARHGAP6, SLC7A5, RGS5, GOLGA8H, TIMM9, CILP, COMP, GSTM3, TM9SF3, PNMA8A, GCHFR,
RBM34, PPIF, JPT1, KLK5, SPINK1, DDIT4, TYMS, PRKAR2B, ESR1, AMIGO2, ISLR, KLK11, FAM13B, NSG1, BMPR1A, FMOD, CRISPLD2, PTGIS, SMC1A, MSLN, SLC3A2, MYH10, HOXB2, VNN1, PLAAT4,
ASRGL1, NPY1R, FST, TIMP1, PHLDA1, ECM1, PDE8A, PDGFRL, C1R, SCGB2A1, GCH1, NNMT, EIF5A, KRT8, NT5E, ENPP1, CXCL2, PRP4K, LRIG1, C3, REV3L, COL6A1, RUFY3, COL5A1, IGFBP4,
PCLAF, DDR2, PDIA4, RAB29, AKR7A3, FADS1, UCP2, PTX3, FN1, SLC19A2, KDM6A, TFRC, IGF1, MICB, ISG15, THBS1, CCL20, TNFAIP6, TFF3, LEF1, COL6A2, IFI27, STAR

Down-regulated or lower (247):
PXDC1, R3HDM4, BPGM, FAR2, FGFR3, QPCT, GPR88, S100A8, ID1, TGFBI, TCTA, SLC37A4, HLF, RHOB, EFNB2, STOM, ELL2, CAPZB, NR3C1, CHRDL1, NRN1, AKR1C2, DUSP2, LGALS3, CD9,
AKAP12, RGS1, CRK, TGM2, KLHL24, SERPINB6, GALNT14, SYT1, CKB, TSPAN7, FUCA1, NPR3, RIMS3, CACNA2D2, PRKCH, GPC3, CHMP1B, CD8A, TSC22D1, ANO10, CORO1C, AKIRIN1, ADRB2, PFKL, PLBD1,
CREG1, JUNB, PPP1CB, NME4, NDRG2, PARL, FHL1, LRBA, CES1, NR1D2, RELN, KRT6A, CYP1A1, CD14, PHB2, KLF9, AGTPBP1, ANXA2, MTMR14, COL4A2, PLVAP, KIF1B, CYFIP1, DHRS3, PRMT1,
MID1, EHBP1, TAGLN2, CDH3, LEPR, SCGB1A1, GUCY1B1, TPD52L1, AUTS2, LAMP3, SOX11, PACSIN2, RPS5, NCF2, EYA1, TNFRSF12A, IGFBP6, CD44, CAV1, CRISP3, ST3GAL6, CD34, HTATIP2, SPRR1B, ABCG1,
SORBS2, SRGN, FMO2, SIRT3, MMP1, SOCS6, PSMD3, CIAO3, ALDH1A1, KRT15, PAK1, ACKR1, KDM5D, SLC16A1, ARNT2, TLR4, CSF1R, SRD5A1, GNAI1, S100A9, RPS4Y1, PLCB1, SRSF1, OLFM1, DACH1,
AMACR, KIF5C, PLPP1, TIMP3, SPRR3, HLA-DPB1, PITPNC1, GNA13, HMGCS2, SLC1A3, ANOS1, EMP1, IVNS1ABP, CLDN4, CYB561, EIF4E, HPCAL1, MAGEA6, PTGER4, ALDH1A3, DMD, ACTG2, CPPED1, ZNF394, PKIG,
EZR, SRC, EHD3, EGR1, FAM107A, EIF1AY, CD36, CAPNS1, EPHB2, CRYM, CST7, VASP, DDX3Y, ADH1B, MAL, MET, CNN3, STK38L, GIMAP5, UBL5, AP1S2, RSL1D1, CYP4B1, RMND1, KYNU,
ANGPT1, MAGEA3, PLPP3, ANO3, GCLC, AGTR1, VAMP3, CPA3, YWHAH, GSN, PRF1, FGF13, AP2M1, MYCL, MGST3, EDNRB, GDE1, THBD, FPR3, SORBS1, POLR2I, GLUL, TNFSF10, TMOD3, FBXO11,
RBM3, PDE2A, CARMIL1, PEA15, SMAD7, TGFBR2, DUSP1, TARBP1, SNX11, MEF2C, SLCO2A1, C1QA, MLF1, LTF, RBKS, PPARG, SLCO2B1, CD59, GZMH, UBE2G2, SLC22A4, CSRP2, PDP1, USP9Y, HLA-DPA1,
YPEL5, SPTBN1, ALDH3A1, HCLS1, KLF7, COG7, RRAS, S100A2, ITGA6, ERBB4, TPM4, RCAN1, ITPR1, LPL, VSIG4, CAV2, SLC1A1, PDE4B, FOSB, GRB7, EPAS1, ANXA1

Gene list: Arbidol
